Organism: Homo sapiens
Source: Enrichr library L1000 Kinase and GPCR Perturbations
Set type: genes differentially expressed after knockdown, knockout, mutation or overexpression of the named gene
Resource: https://clue.io/

Up-regulated or higher (300):
ABCA11P, ABCD2, ACBD4, ACOX1, ACOXL, ADAM17, ADAMTS20, ADAMTSL4, ADGRD2, ADRA1A, AFF2, AGTR2, AKAP1, ALPG, ALPK1, AMPD2, ANKH, ANKRD26, ANKRD40CL, AP3B1, APBB2, ATRN, B3GALT5, B3GNT3, BAIAP2L2,
BBLN, BCL9, BECN1, BPTF, BTC, BTN2A2, BTRC, C5AR2, CALCOCO1, CARF, CCDC30, CCDC57, CCT8L2, CCZ1B, CDH12, CDH8, CDK20, CEACAM4, CFAP70, CHST5, CIAO3, CMKLR2, CNGA1, CNGB1, CNGB3,
CNNM1, CRELD1, CTIF, CXCR5, CYP2C19, CYSLTR2, DCLK2, DDR1-DT, DIAPH2-AS1, DKFZP547G183, DNAI4, DNAJB14, DRD3, EFCAB6, EMC1, EMX1, EPB41, EPHA5, ERAP1, ERBB3, ERC1, EVI5, EXTL1, FAIM2, FASLG,
FAT1, FBXW10B, FCGR1A, FEZ1, FLJ11292, FLJ11710, FLJ21369, FOXE3, FRAS1, FUT9, GABARAPL3, GDAP2, GDF11, GDNF, GJA9, GLP1R, GNRHR, GOLGA1, GOLGA8G, GRIK2, GRIN2B, GRM6, GRM8, GTPBP10, GUCY1A2,
H3C12, H3C6, HCN2, HECW1, HEXA, HLA-DOA, HLA-DRB6, HNF1A, HNF4G, HPS1, HSPA12A, HTR2C, HTR7, IBA57, IDS, IDUA, IFNA6, IFT38, IFT70A, IGH, IGSF9B, IKBKE, IMPACT, JAK3, JHY,
KAT2A, KCNA4, KCNIP2, KDSR, KERA, KIAA0509, KIAA0753, KIF25-AS1, KIF3C, KLF17P1, KRTAP1-3, LAMA1, LARGE1, LDHB, LOC100287483, LOC100294145, LOC389906, LPCAT4, LY6G6E, MAGEB3, MAGEB4, MAN1A2, MAPK4, MBTD1, MC1R,
MCF2, MED14, MGAT3, MGAT4C, MMP16, MTNR1A, MVP, MYF5, MYO1C, NCOA3, NEU2, NEURL1, NHERF4, NOS1, NOX3, NPHP1, NPHS1, NPY4R, NRP2, NUDT7, OR7A10, OR7C1, OR7E156P, OSBPL10, PARVA,
PCDH11Y, PCDHB17P, PCDHGA11, PCDHGB6, PDE4B, PDE4C, PDK2, PDZD7, PHF3, PIN1P1, PLA2R1, PLAAT2, PLCE1, PLOD3, PRAF2, PRDM9, PRELP, PRKACG, PRRC2C, PRRX1, PRSS23, PSG9, PSORS1C1, PVT1, RAB40A,
RAB9BP1, RABEP2, RAD21L1, RARB, RARS2, RASAL2, RBM26, RBMY2FP, RNF186, RNLS, RORB, RPGRIP1L, RPL10, RPL35A, RPS28, RRAGB, RXRB, SAGE1, SCCPDH, SCIN, SCN2B, SCRN3, SEMA3D, SEMA4F, SH3BP5,
SH3TC2, SIGLEC8, SIK2, SLC12A3, SLC2A11, SLC30A4, SLC4A5, SLC5A3, SLC7A10, SLC8A1, SP1, SPACA1, SPATA31F2P, SPTBN4, STK38, SUPT7L, SYF2, TACR2, TAF1, TAPBP, TAPT1, TAS2R14, TCL6, TCP11, TCTN1,
TDRD1, TEDAR, TEP1, TEX41, THPO, THTPA, TLR4, TM2D1, TMC7, TMED10, TMEM238L, TNR, TRAV8-3, TRBV10-2, TREH, TRIM2, TRIM31, TRIM33, TRIM38, TRIM48, TSGA10, TTC21B, UBR2, UGGT2, USP22,
USP34, USP53, VENTXP1, VEZT, VIM, WDR45, WRNIP1, ZBTB44, ZC2HC1C, ZFYVE9, ZKSCAN8, ZNF112, ZNF205-AS1, ZNF215, ZNF224, ZNF225, ZNF235, ZNF3, ZNF391, ZNF41, ZNF44, ZNF471, ZNF76, ZNF79, ZNF80

Down-regulated or lower (300):
ABCB8, ACR, ACTL6B, ADAP1, ANAPC15, ANGPT4, ANXA7, ARFRP1, ARHGAP35, ARMC8, ASMTL-AS1, ATAD5, ATP6V0A2, ATP8B3, AURKA, AURKB, BAZ1B, BCL2, BIRC5, BLMH, BMP10, BRCA2, BRF1, BUB1, C19orf73,
CACTIN, CAMK4, CAMSAP1, CASS4, CCNA2, CCNF, CCT8, CDC23, CDC25A, CDC25C, CDC7, CDCA8, CDK1, CDKN2A-AS1, CDT1, CDX4, CEACAM3, CENPA, CENPO, CEP192, CHAF1A, CHAF1B, CHAT, CIB2, CINP,
CLDN11, CLSPN, COMMD4, COQ3, CPSF4, CSNK1A1, CTDSPL, DCAF1, DCAF15, DCUN1D2, DDX23, DDX46, DEPDC1, DGKQ, DHX34, DISC1, DNAJB12, DNAJC8, DNAJC9, DOT1L, DSCC1, DTNB, DTYMK, DUS4L, E2F1,
EEF1A1, EEF1AKMT2, EHMT1, ELAC2, ENG, EPS15L1, ERI2, ESRRB, EXOSC9, FAM182B, FAM76A, FANCA, FBXO22, FIRRM, FLT4, FOXL1, FOXN1, FZR1, GCGR, GEMIN2, GFI1B, GGA3, GOLT1B, GP9, GPATCH1,
GPR135, GRK4, GRK6, GTF2A2, GTSE1, GUCY2F, H2AX, HBS1L, HCFC1, HCG4B, HMMR, HOXB8, HROB, HS3ST3B1, HTR6, IMPDH1, IPO9, IRGC, ITGA2B, JPT2, KCNE1, KCNK7, KIF15, KIF18B, KIF22,
KIF2C, KRT31, KRT35, KRT37, KRT85, LARS2, LBR, LGALS13, LHX5, LILRA1, LMTK2, LMX1B, LOC100129648, LOC220077, LOC81691, LPGAT1, LRRC3, MAP7D3, MAPK8IP1, MELK, MIF, MKI67, MOS, MPIG6B, MPL,
MRPL20, MRTFA, MTMR2, MTOR, NCAPG, NCAPG2, NCAPH2, NCOR2, NCR1, NDC80, NFIL3, NFKBIB, NISCH, NOL9, NOVA2, NR2C2, NR2F6, NRF1, NSD2, NT5M, NTN1, NUP188, NUP205, NUP85, NUP88,
NUP93, OMP, OPN1SW, OPRM1, OR10J1, OR1G1, OR7A17, OSBPL7, P2RX2, PADI4, PANK4, PAPPA2, PARP1, PARPBP, PDS5A, PGRMC1, PHGDH, PKMYT1, PLEKHH3, PLK1, PLK4, PML, POLD3, POLE, POLG,
POLR2A, PPIE, PPP1R37, PRAMEF11, PRKAG2, PRKN, PRORP, PRX, PTBP1, RAB27A, RAD51, RASA3, RER1, RFC1, RGS12, RIN3, RNF31, RPA1, RPL12, RPL21, RPL23A, RPL27, RPL32, RPL37, RPL41,
RPL7, RPL7A, RPL9, RPLP0, RPS10, RPS12, RPS13, RPS15A, RPS18, RPS23, RPS24, RPS27, RPS3A, RPS4X, RPSA, RRM1, RRP8, S1PR2, SAE1, SAFB, SEC14L3, SENP5, SH3BP2, SHPK, SLC17A2,
SMARCA4, SMC4, SNRNP40, SOX14, SPAM1, SPX, SQSTM1, SRRT, SSTR1, ST8SIA3, SUV39H1, SUZ12, SZRD1, TACC3, TADA3, TAF4, TAL1, TBCD, TCEA2, TCERG1, TCP10L3, TDRKH, TEDC2, TEX28, TIMELESS,
TMEM109, TOP3A, TPGS2, TPSD1, TRAIP, TTK, UBE2C, UBE2I, UBE3A, UBOX5, UCP3, ULK4, UMPS, UPF1, WDR62, WDR76, WTAP, XCR1, YKT6, ZBTB14, ZBTB7C, ZFPL1, ZNF324B, ZNF839, ZZEF1

Gene set: CSNK1A1 knockdown 96h A375
